CRCGN010_HEPG2_24H:B24
Homo sapiens, Harmonizome dataset Carcinogenome Chemical Perturbation Carcinogenicity Signatures

1-nitronaphthalene 1.25 um perturbation at 24 h in HEPG2 (Carcinogenome)

Set type: small molecule perturbation
Association: gene-small molecule perturbation associations by differential expression of gene following small molecule perturbation
Measurement: gene expression by L1000 assay

Increased expression (26):
PRR15L, CIAO3, CYCS, MAP7, SFTPB, IDE, E2F2, GSTZ1, GNAI1, HLA-DMA, CXCL2, MAPKAPK5, NUDT9, SOCS2, MCUR1, CPTP, PLSCR3, ZNF589, ODR4, INTS11, TBC1D9B, TEX10, ECD, CDSN, STAG3,
NKX2-1

Decreased expression (35):
- LDHD (lactate dehydrogenase D)
- ZNF586 (zinc finger protein 586)
- CDC20 (cell division cycle 20)
- PCNA (proliferating cell nuclear antigen)
- PUF60 (poly(U) binding splicing factor 60)
- PEG10 (paternally expressed 10)
- ITGB1BP1 (integrin subunit beta 1 binding protein 1)
- TLR4 (toll like receptor 4)
- GNAS (GNAS complex locus)
- ZDHHC6 (zDHHC palmitoyltransferase 6)
- FBXL12 (F-box and leucine rich repeat protein 12)
- TLCD3A (TLC domain containing 3A)
- SCRIB (scribble planar cell polarity protein)
- RNF167 (ring finger protein 167)
- TLE1 (TLE family member 1, transcriptional corepressor)
- ZNF7 (zinc finger protein 7)
- DDIT4 (DNA damage inducible transcript 4)
- CYP2R1 (cytochrome P450 family 2 subfamily R member 1)
- CYRIB (CYFIP related Rac1 interactor B)
- MAGEC2 (MAGE family member C2)
- CD247 (CD247 molecule)
- ARID5A (AT-rich interaction domain 5A)
- DDX3Y (DEAD-box helicase 3 Y-linked)
- ZNF134 (zinc finger protein 134)
- PADI2 (peptidyl arginine deiminase 2)
- CRYAB (crystallin alpha B)
- ZNF562 (zinc finger protein 562)
- PCDHGA8 (protocadherin gamma subfamily A, 8)
- SCIN (scinderin)
- LPL (lipoprotein lipase)
- RBMY1J (RNA binding motif protein Y-linked family 1 member J)
- ZNF197 (zinc finger protein 197)
- OLFML2A (olfactomedin like 2A)
- MFGE8 (milk fat globule EGF and factor V/VIII domain containing)
- ZNF34 (zinc finger protein 34)
